# CPC018 NPC 24H-eriodyctol-10.0

Organism: Homo sapiens
Source: Enrichr library LINCS L1000 Chem Pert
Set type: genes differentially expressed after treatment with a drug or compound
Resource: https://clue.io/

Up-regulated or higher (39):
ADH5, APOOL, BTN3A3, CACNA1I, CBLL1, CDK16, CHIC2, CR2, CRISP3, DNAH6, EDA2R, EFCAB11, EIF1AX, EPAS1, FBXO24, FDFT1, HS3ST1, HTR5A, MCM3, NQO2, PKLR, PLXDC1, PLXNA1, PTK2B, RBM15B,
RFPL2, RFX1, RGS5, RIMS2, RPL18, RPL39L, SIKE1, SLC19A4P, SLC22A1, SLC30A10, SLC3A2, SPPL2B, SSTR3, WNT7A

Down-regulated or lower (22):
- ADGRB3 (adhesion G protein-coupled receptor B3)
- AGRN (agrin)
- AHCYL2 (adenosylhomocysteinase like 2)
- AKR1C1 (aldo-keto reductase family 1 member C1)
- APBB2 (amyloid beta precursor protein binding family B member 2)
- APLNR (apelin receptor)
- ATP6V1E1 (ATPase H+ transporting V1 subunit E1)
- CCNC (cyclin C)
- CPNE6 (copine 6)
- DHRS7 (dehydrogenase/reductase 7)
- DUSP4 (dual specificity phosphatase 4)
- GBE1 (1,4-alpha-glucan branching enzyme 1)
- GM2A (ganglioside GM2 activator)
- GYG2 (glycogenin 2)
- HNRNPH2 (heterogeneous nuclear ribonucleoprotein H2)
- IL16 (interleukin 16)
- ITGA2 (integrin subunit alpha 2)
- KIFBP (kinesin family binding protein)
- LPAR2 (lysophosphatidic acid receptor 2)
- OXCT1 (3-oxoacid CoA-transferase 1)
- TM4SF1 (transmembrane 4 L six family member 1)
- ULK2 (unc-51 like autophagy activating kinase 2)
